PSMD5
Homo sapiens, Harmonizome dataset CM4AI KOLF21J CRISPRi Gene Perturbation Atlas

proteasome (prosome, macropain) 26S subunit, non-ATPase, 5. The 26S proteasome is a multicatalytic proteinase complex with a highly ordered structure composed of 2 complexes, a 20S core and a 19S regulator. The 20S core is composed of 4 rings of 28 non-identical subunits; 2 rings are composed of 7 alpha subunits and 2 rings are composed of 7 beta subunits. The 19S regulator is composed of a base, which contains 6 ATPase subunits and 2 non-ATPase subunits, and a lid, which contains up to 10 non-ATPase subunits. Proteasomes are distributed throughout eukaryotic cells at a high concentration and cleave peptides in an ATP/ubiquitin-dependent process in a non-lysosomal pathway. This gene encodes a non-ATPase subunit of the 19S regulator base that functions as a chaperone protein during 26S proteasome assembly. [provided by RefSeq, Jul 2012] (NCBI Entrez Gene Database, 5711)

Set type: gene perturbation
Association: gene-gene perturbation associations by differential expression of gene A following perturbation of gene B
Measurement: gene expression by RNA-seq

Increased expression (210):
PPP1R14C CCNB3 LMNTD1 GABRA4 PRSS36 ADGRG1 P2RX2 SERPINA5 ALOXE3 TRPM5 MUSK COX6A2 CLEC4M AKNAD1 PKD2L1 TMT1B PRSS22 CPLX1 TRPC5OS SPMIP9 ZNF366 WDR97 ANKRD40CL CDH5 OSGIN1
XPNPEP2 ENTHD1 IGFL3 CFAP74 FAM180A AGTR1 CD2 SCN2B ABCC9 IGFL2 SIX3 PI16 ADTRP AIRE DIO3 MMP20 LRRIQ4 SDSL PSCA RGPD3 GMFG TPSD1 HAS1 SLC23A1 GYPB
SSTR3 SSTR5 GPR20 GFAP HLA-DPA1 LOX PLVAP C20orf202 SLC1A7 VSX2 ZNF705A ABCA8 LTF GDF7 HAL DUSP1 SEPTIN14 SPMAP2L PNMA6E TRIM75 TEX13C CBY2 GGTA1 H1-6 SQOR
VCX3B C7orf57 PTGDR2 TUBA3D PCDHB12 GGT5 PCDHA3 LIPJ CPED1 FPR1 IDO2 MC1R SASH3 PLB1 SBSN S100G CCR4 PIWIL1 INSRR PRRT4 FAM90A11 HES2 ETV3L EMX2 TAS2R50
NOX1 AQP8 BTNL3 BTNL2 GALNTL5 LRRC43 TIGIT GPR50 FOSB SERINC4 CARNS1 VTCN1 CHRM4 MMP1 HAVCR1 C2CD4A PCDHAC2 TSPAN19 DEFB136 NKX6-1 MOS CA5A LY9 PRSS33 VAV1
IFFO2 TPPP3 SLC17A8 AADAC ITGAL VWA3B WNT7B HHIPL2 LCP2 TTC36 SPAG8 NRSN1 TMPRSS15 CHIA LAMP3 CHRDL2 SOST OR14A2 ASCL2 GLT6D1 R3HDML PUM2 CLCA1 TLDC2 GCM2
CCDC87 RAB7B ERAS FLRT3 GDF3 OR3A2 FDX2 DNA2 MKRN2 PROSER2 TRA2A DHFR2 PDCD6 ZFAT FAM114A2 ARL11 GRIPAP1 GFOD1 EPHA1 PDCL2 MEIG1 TGFBR3L AP3M1 RPUSD1 MAP3K15
NEK3 BORA GSTK1 HSPB9 PEA15 BHLHA15 CLIC1 BRWD1 TEP1 NDUFA6 RECQL5 ABCB7 DLX4 ODAD1 SFRP5 LAT MGAM ALPK2 IL11RA SLC5A11 NDUFB7 PIAS3 LEO1 SMARCC2 DENR
BCL2 IQANK1 CYP27A1 NDST1 IFT27 RIBC2 CD44 ERO1A PIN1 ZNF644

Decreased expression (111):
LRRC66, KCNA3, CR1, CNTN3, CASS4, PLK5, POTEJ, CACNA1I, LRRC32, SPTBN5, FIP1L1, FNDC8, GALR3, CLDN34, AGBL1, PTK6, OXER1, C1orf146, ZNF799, C11orf87, CC2D2B, RAMP1, ERAP2, PROM2, CIITA,
VPREB3, OR52A5, EBLN2, AKAP14, SHISA8, ASIC4, RASA4, SLC22A24, SYT15, GATA4, TBC1D3L, SLC38A8, ADGRG3, SLC17A6, GFY, RAD51AP2, CLDN23, CFP, EFCAB9, TNR, IRF5, FER1L6, ACVR1C, CCDC110, TNFRSF1A,
ITGB1BP1, DNALI1, PROM1, CECR2, LOC728743, PEX10, PSMD5, FCHO1, TSKU, SLC3A1, MAGOHB, FGFR1, CGRRF1, PARVB, H2BC7, C6orf62, ASB18, SPN, TAF1, IL17RC, CRYGS, SIRPA, TLR2, FCGBP, RRM2B,
CTCF, CTSV, CCDC74B, PPID, JPH1, BRCA1, PLA2R1, SMIM10L2A, FLAD1, ADARB2, TMEM213, YIPF4, EFCAB5, TAFA1, TDRD12, EPB41, RNF138, DAB1, C11orf71, MINPP1, YTHDC2, LIG4, SRP54, ARL6, TTLL1,
WDR11, SERPINE2, PPIL3, POLQ, SNUPN, IDNK, BCKDHA, PPP1R1C, FRMD5, ARSG, VPS29
